BRD-K38604123
Homo sapiens, Harmonizome dataset LINCS L1000 CMAP Chemical Perturbation Consensus Signatures

Set type: small molecule perturbation
Association: gene-small molecule associations by differential expression of gene following small molecule perturbation
Measurement: gene expression by L1000 assay

Increased expression (246):
FAT1 IKBKB HLA-DRB6 HLA-DMA FUT2 MDK ARNT2 ABCA3 KIF5C LRRC36 LCMT1 ULBP1 SNX13 KCNA4 SEMA4F ALOX5 GK3 FRK C4BPA AKT1 PSMD13 NSF SCGB1A1 PIR TYR
GPR143 CHAD RNASE1 SLC6A16 SLC24A1 TXNRD3 SGK2 GCNT3 RAE1 ZC2HC1C RFX3 PGR CLUL1 TMEM9B SIRT6 CIB2 TTC39A SCUBE2 ZDHHC4 FN3KRP SFMBT1 MAGI2 ZNF767P GNAL TTC23
CD207 CDK5RAP1 PTGIR ARFGAP2 HS3ST1 EFNA4 HLA-DQB2 RELN CNTN5 CASP4 CD151 SLC35A2 SLC22A5 GAD1 ELMO3 SCAMP3 TSC22D1 CEP131 TALDO1 PRKCZ DCLK2 RUFY1 SLC67A1 SCAND2P SECTM1
AP2A2 RAP1GAP TRANK1 MPL CD209 MBD5 GPD2 DDX52 PLA1A PIK3R3 IRAK4 DMBT1 TLR2 PSMD1 GGA2 URGCP LMF1 PATJ CEP250 NALF2 GRIA2 MSX1 C3 USP47 SAMM50
RAPSN HLA-DPA1 PPP1R9A ZNF629 POM121L9P HGSNAT RASGRF1 WIF1 F13A1 DTNB ST14 TTC12 GNAZ KCTD17 WFDC2 COASY LRRFIP2 STX4 MOCOS SPINK5 ZSCAN18 ELF3 HMGCL MKS1 NAP1L4
STRADA MAN2B1 MS4A5 CRYM ATP6V0E1 DNM3 ADCYAP1R1 DSPP CCS MFAP3L PTPRF FLRT1 ACP2 FGG KIAA0319 FAM66D ENTREP3 EFCAB6 BLVRA FRMD4A CTC1 ADAT1 STOML1 TM7SF2 FCER1A
PYHIN1 H2AC13 UGT8 C1orf115 CYBC1 SFTPD PDZRN3 MARCO PCGF2 HLA-DMB ADCK2 HOXB5 MASP1 CELF1 LINC00472 ZBED5 HAUS5 ZNF280B KRT33B CAND2 TBX6 XYLT2 KRTAP2-4 DNMT1 ARPC1B
ARHGAP24 ADAM28 UPF3B LAMA1 TAS2R13 LGR5 OFD1 ZNF606 PRSS22 ACKR4 GLCE MAGED1 TSPAN1 DNAAF1 ADAMTS9 ADPGK NDUFAF3 CCL2 CEP164 LUZP2 XPO6 CD1C ZNF212 SNX29 EIF2AK2
DDX24 SYNRG FTL PAX2 GSS DLX5 ERCC5 GAGE1 RUBCN PTGS1 ZNF592 AGBL2 H2AC14 WBP1L CTNS MTHFSD ARHGAP45 ACVR1 OCA2 FMO5 ZNF112 NSFL1C CLBA1 NPAS2 IQCH
TRAPPC6A PRR13 NCOA6 IGSF9B APOH ELOVL1 UBQLN2 CCDC170 ARHGEF4 MRTFB PRKAA2 CETN2 AZGP1 KRT15 SLC68A1 SLC35B1 FAM114A1 TMEM62 RETREG1 LRRC49 CST8

Decreased expression (189):
AGL, ZNF395, PSMD5, UBXN2B, SNX7, EGR1, RAP1A, BID, MEX3C, VPS13A, HTRA1, CHRM3, JUNB, KPNA4, RC3H2, DYSF, SPARC, AGPAT5, CHST7, FBXW2, ELOC, PGF, FXN, FUBP3, KCTD3,
PRDX2, CAAP1, IPO5, HNRNPK, MAK16, MYL12B, VPS13B, TSC22D2, CHD1, STAT1, CCND2, RARA, ZMYM2, FNBP1, NUDT15, KLHL4, SCAI, SPIN1, ATP11B, CSDC2, FAIM, ZNF706, TRIB2, IVNS1ABP, RAD21,
DSCC1, NDUFA5, ADGRE2, MYBPC2, EFR3A, LSP1, SMG1, NUP153, UFM1, PAN2, BMAL2, CUL3, DNM1L, USP32P2, BCAT1, RIOX2, CASD1, TAB2, APOBEC2, NLRP3, SUPT3H, NDUFS1, RNF44, BCAS2, PPARA,
CAMK4, HS3ST3A1, GRPEL1, TSPAN2, HSPA9, MAPK6, NAA50, INTS3, PRDM14, TMEM260, HIPK1, CNBP, TMED7, CHST11, VIP, ACYP1, ZFAND5, ARF4, PCGF3, AKAP6, POLR2K, ARSL, HIC2, HOXA4, SARDH,
ZBED4, MTMR9, BRCA2, CKAP2, NR1D2, GOLPH3, LILRA2, TARS1, KRAS, MED13, ALDH7A1, SPINK2, ISCA1, DUSP22, SYNJ2, RFC3, SLC12A6, ZFR, BICRAL, AASS, LRRC75B, HMGXB4, HES1, EHBP1, LDB2,
TOR1AIP1, COL4A1, PACS1, PCF11, MLLT11, CYRIA, SCN7A, SLC28A3, HBE1, GTF3C4, SKP1, NHLH2, GPR22, CLINT1, CRYAA, PPP2R2A, SLC39A14, CHRM5, FAF2, RABGAP1, SNRPG, SC5D, SORL1, RAB7A, PJA2,
TENM1, EFCC1, NR1H2, DHX15, GPR135, TREM1, IGFALS, KCNA3, DCTN6, CBLL1, NLGN3, KLHDC8A, GRIK3, URB2, MXRA8, SVIL, SLC12A2, DUSP7, PLS3, FAM168A, RAB5A, RRM2, GGH, STK38L, G3BP1,
PPIB, FOSB, TZMP1, DCAF4, SLC25A32, HGF, SLC25A46, SUCLG2, COX7C, TCP10L3, ADGRL2, CEP43, DARS1, C1D
